Gene list: High-Resolution Genomic Links Etiology GSE103729 1
Species: Homo sapiens
Database: Enrichr library RNAseq Automatic GEO Signatures Human
Study: GSE103729
Set type: genes differentially expressed between conditions of a GEO RNA-seq study

Up-regulated or higher (250):
EGR1, MTRNR2L8, NDST1, ADAMTS12, SLC25A45, NFKBIA, BCL9L, SLC22A3, KLF7, DIAPH3, SEC24A, SEC24D, MTRNR2L10, TNFRSF21, LPIN1, SETD7, PHLDA1, OFD1, KRT19, UBN2, BMP1, TEX15, FHIP2B, CREB3L2, SYT11,
PLEKHG3, ERN1, CXXC5, ENO3, CSF1, NAV3, RUSC2, TP53INP1, CREB5, CDH6, ZFP36, ARHGAP11B, KMT2C, ELFN2, COTL1, SLC9D1, TRIB1, ZDBF2, PFDN1, KIRREL1, TMEM131, SLC6A19, MAGEL2, SULT1C4, FAT4,
NPTX2, HSPA4L, HIVEP2, LMTK2, SERTAD2, VPS13B, IER2, BTG2, STBD1, SYNPO, SMTN, MAPK8IP3, DUSP10, NFAT5, PHLPP2, LIPG, ANXA5, CICP14, ALPK3, SDC4, NFATC2, UBE3A, POMT2, IL32, TM4SF1,
RASSF3, EP400P1, KIAA1549, FSTL3, ATL3, IRGQ, JADE1, CSRP1, CMIP, GDF15, CSRNP1, HTRA3, PITPNM2, POMK, TULP4, PCNX1, TGIF2, KLF10, SACK1G, AQP3, PCNX4, DYRK1A, RANBP10, SLC35F6, CUL2,
MTRNR2L6, AFG2A, RP11-958N24.1, HES1, NPC1L1, CCN2, NUAK2, JMJD1C, FZD5, DUSP8, HSPB8, ANKRD1, APOB, MGRN1, POGZ, PACS1, SFT2D2, FRY, C3orf38, SEC24B, RELB, ATF3, WNK1, SLC9A1, AMH,
TSPAN14, THBS1, CNKSR2, SOX4, MICAL3, WEE1, LOXL4, THSD4, CCDC69, NRP1, LTBP1, KMT2A, FOS, TNFRSF12A, BACH2, AP000769.1, GK, ACSL1, SPP1, NCOR1, KLF11, INO80D, TACC1, DMTN, DOCK4,
SAMD4A, ELF4, MBTPS2, PPP1R9A, LARP1B, SHANK2, IRF1, LDLR, CMTM3, PARD3, SMARCD3, SLC2A6, CYP26B1, RERE, MATN3, TNFAIP3, CX3CL1, LATS2, TNFRSF19, IGF2, GNB4, SREBF1, IRAK2, SH3TC1, NUAK1,
CDC27P3, HJV, AFF3, AAK1, NR3C1, MAFF, ZYX, RP11-384K6.6, MT-ND6, ARVCF, HIPK2, HEG1, TMEM248, DUSP1, A2M, ONECUT1, GJA1, TNS1, MCL1, MTRNR2L12, CREBBP, ZNF532, TGFBI, WFS1, MKRN3,
NTS, ABCC6P1, AGPAT4, MT-CO2, MTRNR2L1, CPEB4, MIDEAS, DUSP16, RASD1, IER3, HS6ST2, MAST4, KMT2D, SH3KBP1, PRSS23, ZMIZ1, PHLDB1, THBS4, REL, NQO1, PTPRM, CCN1, FGF19, KLF6, PIP5K1A,
ARHGEF2, PNMA3, MT-CO1, GADD45B, MYCBP2, FAM53C, MTRNR2L11, FAT1, PPP1R15A, ZEB1, TNFRSF10B, TNFAIP2, DENND5A, VCAN, RBM23, MT1JP, EP300, CD38, S1PR3, AC010970.2, PRRC2C, JUNB, APOC4-APOC2, SYNJ2, JUN

Down-regulated or lower (250):
ABHD15, ACY1, AGR2, AK2, AMT, ANAPC11, ANP32A, APPL2, ARHGAP27, ARL4C, ARSL, ASRGL1, ATP5IF1, ATPAF1, AVPR1A, B4GALT2, B4GAT1, BAX, BIN1, BLVRB, BRINP3, C1orf115, C2orf72, CACHD1, CALML4,
CBX2, CCDC34, CCDC51, CD63, CD81, CDH1, CDH17, CDK9, CDS1, CDX2, CEBPD, CERK, CES1, CHMP2A, CISD3, CKB, CMAS, CNTNAP2, COL14A1, COL2A1, COQ8A, CORO2A, COX5A, CPE, CPOX,
CPVL, CTSV, CYP27A1, DAB1, DACT2, DCAF6, DCXR, DDC, DGAT1, DHRS11, DNAJC8, DNTTIP1, DPP4, DSG2, DTX4, EFEMP1, EHHADH, EPB41L1, EPCAM, ESRP1, ETFB, ETNK2, F2R, FABP1, FAM162A,
FAM162B, FBL, FERMT1, FJX1, FKBP11, FLOT2, FRA10AC1, FZD7, GATM, GCAT, GCNT1, GDA, GLRX5, GLUL, GNB1, GNPAT, GOLM1, GUCY2C, HDAC1, HDDC2, HDHD3, HEPACAM2, HEPH, HMCES, HOXD3,
HSP90AB2P, HSPA1B, IFT54, IGSF9, IHH, ILRUN, IMPA2, ISX, KDM1A, KIAA2013, KIF7, KLC4, KLF13, KNG1, LDLRAD3, LIPA, LMO4, LRRC45, MAGEB2, MARVELD1, MGST3, MLLT3, MRPL41, MRPS15, MTARC1,
MTND4P12, MTTP, MTX2, MUC13, MXRA8, MYO1A, MYO1D, NAGS, NDRG1, NDUFA8, NDUFS2, NELFB, NELL2, NEO1, NIPSNAP2, NPW, NT5DC2, NT5E, NUDT16, OSBPL1A, PACSIN3, PAH, PALM3, PAPSS2, PCSK5,
PCTP, PDXP, PFDN2, PFN2, PGAP4, PHF23, PIP5K1B, PITPNM1, PKDCC, PLA2G4A, PLBD1, PLEKHA6, PLEKHG6, PLTP, PMPCA, POLD1, POPDC3, PPIG, PPP1R14A, PRDM1, PROS1, PRR5L, PTGR1, PTMS, PYGL,
QDPR, RAB31, RALBP1, RAMP1, RARB, RASSF10, RAVER2, RBP1, RCN2, REEP1, REEP6, RFX6, RNF43, RNF7, RP11-159J3.1, RP11-169K16.8, RP11-452G18.2, RP5-862P8.2, RPLP1, RPS6KA1, SACK1H, SALL1, SAPCD2, SDF2L1, SEMA3C,
SEMA6D, SIAE, SLC18B1, SLC1A1, SLC1A3, SLC27A2, SLC29A4, SLC39A5, SLC44A1, SLC44A3, SLCO2B1, SNF8, SOAT2, SOX12, STAMBPL1, STARD10, STK39, STMN1, SUCLG1, TAX1BP1, TBC1D2B, TDP2, TF, TFF2, THAP11,
THEM6, TIMP3, TM4SF4, TM7SF2, TMEM203, TMEM45B, TMEM51, TPRG1L, TRAPPC3, TRIM14, TRIM31, TRIM44, TSPAN18, TSPAN3, TSPAN8, UBAC1, UBE2M, UGT8, UQCRH, USH1C, VAV3, YY1, ZIC1, ZNF229, ZNF607
